BRD-K58214070_N-{3-[(2-Chloro-acetyl)-(4-nitro-phenyl)-amino]-propyl}-2,2,2-trifluoro-acetamide_HT29_24.0_h_10.0_um
Homo sapiens, Harmonizome dataset LINCS L1000 CMAP Signatures of Differentially Expressed Genes for Small Molecules

Set type: small molecule perturbation
Association: gene-small molecule associations by differential expression of gene following small molecule perturbation
Measurement: gene expression by L1000 assay

Increased expression (39):
ABCB6 ALDH3A1 APOD ASCL1 ASNS CBR1 CBR3 CCL20 CDKN1A CTSL EDEM1 FTH1 HMOX1 KCNK1 KYNU LBH MALL MBP ME1 MT1X MUC4 MUC5B NQO1 PDGFA PDGFRL
PHLDA2 PLAU RCAN1 RGCC S100A2 S100A8 SEL1L3 SFN SLC7A11 SQSTM1 SRSF6 TACC2 TFF3 TGFA

Decreased expression (25):
- IVNS1ABP (influenza virus NS1A binding protein)
- CD52 (CD52 molecule)
- TM4SF1 (transmembrane 4 L six family member 1)
- PDGFC (platelet derived growth factor C)
- H1-10 (H1.10 linker histone)
- VNN1 (vanin 1)
- 1060P11.3
- H2BC8 (H2B clustered histone 8)
- LTBP1 (latent transforming growth factor beta binding protein 1)
- BST2 (bone marrow stromal cell antigen 2)
- PCLAF (PCNA clamp associated factor)
- PBLD (phenazine biosynthesis like protein domain containing)
- RGS2 (regulator of G protein signaling 2)
- EMP3 (epithelial membrane protein 3 (MAM blood group))
- POSTN (periostin)
- IFITM1 (interferon induced transmembrane protein 1)
- RPA3 (replication protein A3)
- GATA2 (GATA binding protein 2)
- NPY1R (neuropeptide Y receptor Y1)
- RELN (reelin)
- ADD3 (adducin 3)
- TPSAB1 (tryptase alpha/beta 1)
- LOXL1 (lysyl oxidase like 1)
- PCNA (proliferating cell nuclear antigen)
- TPSB2 (tryptase beta 2)
